Organism: Homo sapiens
Source: Enrichr library LINCS L1000 Chem Pert
Set type: genes differentially expressed after treatment with a drug or compound
Resource: https://clue.io/

Up-regulated or higher (151):
DNASE1L1, HSPG2, BAX, EP300, HSPH1, ATP6V1E1, AQP1, DICER1, ARL6IP1, ATP11B, KDM5A, CEP72, CLEC16A, ZNF10, CDC40, ATP6V0A1, DECR2, DUSP26, PHGDH, ANKRD12, FZD1, CCKAR, AHNAK, KNL1, HOMER2,
COPZ2, AKIRIN2-AS1, APOE, AP1M2, ISG20L2, ATP6V0C, AHSG, HSP90B1, UBQLN2, SH3BP5, CHMP1B, CD84, AASS, CHRNA9, HLF, STIMATE, CCND2, FTSJ1, NUSAP1, C11orf71, BSPRY, PCLAF, COBL, CCL25, ARHGAP19,
SNHG20, CCL17, MVB12B, F11R, ALDH1A3, PPARG, ARHGAP28, CLU, C11ORF48, HEMK1, IMPG1, PRCP, CAPZA2, POLD4, DGCR11, SNCA, DMD, CCDC186, ADCK2, CENPC, NPHS2, CAPN11, ADCY2, CDHR1, MIA2,
ATP11A, LST1, HNF4G, CREB1, HACD3, LAMB4, IFT81, HHEX, HEBP1, APEH, XYLB, HSD17B11, CEP68, GAS2, PLS1, BBX, ASMTL, BRCA2, RNF34, TCERG1, CYLD, CD81, GNL3LP1, SYNGR3, INTS3,
ERGIC3, ZNF586, ALDOB, ABCF2, RBMX, CCDC144A, MEAK7, CLN3, ERLIN1, CRY2, LYRM1, C5, CNTN1, ADH5, PRPF18, SLC27A3, SMC1A, ENSA, NR0B1, MELK, CEP85, AHSA1, REG1CP, FOXC2, PTK2B,
ATP2B4, HLTF, NPHS1, CCDC59, DBH, CCND1, MAP3K7, EPN2, MPC2, CCL19, AMZ2, DCAF10, ASRGL1, NREP, DNAI2, IGHM, BAIAP2, ARHGEF3, CEP104, JPT2, ATOX1, HADHA, CTF1, CARMIL1, CNMD,
CASP10

Down-regulated or lower (90):
AASDHPPT, ADAM5, ADCY9, ADK, ADRB2, ADRB3, ADSL, AK2, AKR1C1, ALOX5, API5, ARFGEF1, ARHGEF18, ARMH3, ARSD, ASPM, ATP5PO, B4GALT1, B4GALT3, BACE2, BECN1, BMP7, BTBD3, C2CD2, CASP2,
CCDC81, CDC5L, CDK10, CHEK1, CHL1, CLN5, CLUL1, COASY, COPS7B, COPS8, CPOX, CRYZ, CSTF1, CTTN, CUL5, DDB2, DPT, DUSP3, DYNLL1, EFCAB11, EFCAB14, EPAS1, EWSR1, EXTL1, EYA2,
FAM184A, FEZ2, FUT9, GAB2, GABBR2, GBX1, GNB1L, GOLGA1, HTR2C, HTR3A, IL15, IL1R1, IPO9, ITPKC, KAZALD1, KCNB1, KCNK15, LHCGR, LHFPL6, LRRC15, LSR, MAPKAPK2, MAPKAPK5, METRN, MRPS16,
MRPS2, NRAS, NUP188, NUS1P3, PIN1, PIP4K2A, RAI14, SLF2, TEAD3, TM4SF1, TMEM8B, TPD52L2, TSPAN6, TXNRD1, ZWINT

Gene list: CPC006 NCIH508 6H-manumycin a-10.0
